Organism: Homo sapiens
Source: Enrichr library LINCS L1000 Chem Pert Consensus Sigs
Set type: genes differentially expressed after treatment with a drug or compound
Resource: https://maayanlab.cloud/sigcom-lincs/#/Download

Up-regulated or higher (234):
AHCYL1, ALDH2, ALDH6A1, AMOTL2, AMZ2, AOC1, AP1G2, AP2B1, APOD, AREG, ARHGEF2, ASL, ASNS, ASS1, ATF3, ATF4, ATIC, AUTS2, BCAR3, BCAT1, BEX1, BIRC2, BIRC3, CA12, CA2,
CBS, CCNB1IP1, CCPG1, CCR7, CD55, CDK18, CDK5RAP3, CDKN1A, CEBPB, CEBPG, CEMIP, CHAC1, CHI3L1, CHIC2, CLCA4, COL11A1, COL9A2, CPNE1, CREB5, CRYAB, CSF1, CTBS, CTH, DCX, DDIT3,
DDIT4, DDX42, DHRS3, DNAJC12, DRAM1, ECM1, EIF1, EIF2AK3, EIF2S2, EIF4EBP1, EIF5, ENPP2, EREG, ERGIC3, ETHE1, FBN2, FDXR, FLNB, FOSL1, G0S2, GDF15, GFPT1, GLS, GRB14, GSN,
GTPBP2, HAUS4, HAX1, HDAC6, HDDC2, HDLBP, HERPUD1, HEXA, HK2, HMOX1, HSPA13, HTRA2, HUWE1, IBTK, ICAM1, IFI35, IFRD1, IMP4, INHBE, IRF1, IRF9, ISG20, ITGA10, IVNS1ABP, KCNN4,
KLF3, KLF9, KLHL24, KRCC1, KRT81, KYAT3, LAMP3, LARP6, LETMD1, LHPP, LIF, LMCD1, LONP1, LOX, LRP10, LRRC8D, MAGED2, MCL1, MRPS16, MT1F, MT1G, MT1H, MT1HL1, MT1M, MT1X,
MTHFD2, MYRF, NELFE, NFE2L1, NFIL3, NFKBIA, NFKBIB, NOP53, NPC1, NUPR1, OGFOD3, OGT, OXA1L, P2RX4, PAN2, PARP6, PCK2, PER1, PGLS, PHGDH, PHLDA1, PKD2, PLAAT3, PLAU, PLXNB2,
PMAIP1, PNKP, POLD4, POLR2I, POPDC3, PPIB, PPP1R15A, PRAF2, PSAT1, PSPH, PTX3, PYCR1, RABAC1, RBCK1, RBPJ, RCAN1, RCN1, RELB, RETREG1, RFTN1, RIPOR2, RPS6KA2, RRAGD, RSL24D1, SCG5,
SCGB2A2, SCRG1, SDC4, SEMA3C, SERPINE1, SETDB1, SGCE, SHMT2, SLC1A5, SLC38A1, SLC39A14, SLC3A2, SLC50A1, SLC67A1, SLC7A1, SLC7A11, SLC7A5, SNX7, SPATA20, SPINT2, SPRY2, ST18, STC2, STXBP2, SYT1,
TBC1D15, TCEA1, TGIF1, THBS2, TIPARP, TMEM176A, TMEM176B, TNFRSF10B, TNIP1, TP53, TP53I3, TPBG, TRIB3, TSC22D1, TSC22D3, TUBB2B, TWIST1, UBQLN2, UFM1, UGT2B28, UPP1, UXT, VEGFA, VPS51, VPS72,
WBP2, WDR13, WDR45, WIPI1, WSB1, XBP1, XPOT, ZFAND1, ZNF451

Down-regulated or lower (247):
ACSL3, ACTG2, ADARB1, AFF1, AKAP12, AKAP7, AKR7A2, ANXA2, ARHGEF3, ARL6IP1, ARPC5L, ASF1B, ASPM, ATAD2, ATF5, BAG3, BIRC5, BMI1, BNIP3, BTG2, BUB1, C1R, C1S, C3, C7,
CALD1, CAV1, CAV2, CCNA2, CCND3, CCNF, CDC25A, CDC42EP4, CDCA4, CDH1, CDK1, CDK2, CDS1, CELSR1, CENPE, CEP55, CES1, CETN2, CGA, CHCHD7, CIAPIN1, CKAP2, CKB, CKS2, CLU,
COL4A5, COL4A6, COPS4, CX3CR1, DBI, DEGS1, DES, DEXI, DGKZ, DLD, DLGAP5, DMD, DNAJA1, DNAJB1, DSCC1, DTL, EFHD2, EFNA4, EFNB2, EMP2, ENAH, ESRP2, FAM111A, FAM234B, FASTKD5,
FEN1, FGFR3, FILIP1L, FOXA1, FRAT2, FRZB, GABRE, GATM, GINS1, GINS2, GJA1, GLCE, GLIPR1, GNG11, GTSE1, GUCY1A1, HELLS, HHEX, HLA-DQA1, HMGCS1, HOPX, HS3ST1, HSPA1A, HSPA8, HSPB8,
HSPH1, ID4, IDI1, IL20RA, INSIG1, INTS8, ISCA1, ITGA8, JCHAIN, JMJD6, KANK2, KCTD12, KIF11, KIF14, KIF18B, KIF20A, KRT13, KRT6A, LAPTM4B, LBR, LMO2, MAD2L1, MAF, MAFB, MAGEA1,
MAGEA12, MAGEA3, MAGEA6, MAGEB2, MAP3K5, MAPRE1, MCM10, MEIS1, MELK, MGP, MGST2, MS4A6A, MSH2, MTERF3, MXRA7, MYH11, NBL1, NDUFA8, NDUFAB1, NEK2, NME4, NME5, NOSIP, NR2F1, NR2F2,
NSDHL, NT5DC2, NUSAP1, OLFM1, OPN3, ORC6, PBX3, PDLIM3, PERP, PIMREG, PIR, PKIA, PLA2G15, PLK1, PLN, POLE2, POLR3K, PPBP, PRC1, PRDX2, PRKAR2B, PRKCB, PSMD10, PSMD6, PTDSS1,
PTGER4, PTTG1, RAB4A, RAI2, REEP1, RFC5, RNASE6, RRM2, RSRP1, RUNX3, RUSC1, RXRA, SACM1L, SELENOW, SEMA3F, SERPINE2, SERPINF1, SFPQ, SFRP4, SKP2, SLBP, SLC15A2, SLC19A1, SLC4A4, SNRK,
SNRNP25, SNTB2, SORD, SPINK2, SPON1, SQLE, SRGN, STIMATE, STK17A, STMN1, SUB1, TARP, TATDN2, TBC1D4, TFDP1, TFPI, THAP11, TK1, TMEM158, TMEM164, TMEM255A, TMEM70, TMEM97, TNC, TNFSF10,
TRIB2, TRIM14, TRIM32, TSEN34, TSPYL1, TUBA1A, TUBB2A, TUBB3, TUBB4B, TXNDC9, UBE2A, UBE2C, UBE2S, UBE3C, UBR7, UNG, UPK1B, VDAC3, VPS35, VRK1, WWTR1, ZNF512B

Gene list: COL-3
